AE-05-HA92_10uM
Homo sapiens, Harmonizome dataset NIBR DRUG-seq U2OS MoA Box Gene Expression Profiles

Dose=10uM, 12-(4-methylpiperazin-1-yl)-6H-indolo[2,1-c][1,4]benzodiazepine, Mediator Release Inhibitors;GnRH (LHRH) Antagonists targeting GNRHR, GNRH1 (Novartis, 13505737)

Link: https://pubchem.ncbi.nlm.nih.gov/compound/13505737
Set type: drug perturbation
Association: gene-drug perturbation associations by differential expression of gene following drug perturbation
Measurement: gene expression by RNA-seq

Increased expression (1):
GBP5
